# Genes Down-Regulated In Influence Of Spt4 Deletion On Expression In Yeasts (Biological Repeat 2) GSE33497

Organism: Mus musculus
Source: Enrichr library HDSigDB Mouse 2021
Set type: gene signatures collected for Huntington's disease research
Resource: https://www.hdinhd.org/

Genes (163):
Alg3 Emc1 Slc43a1 Msh2 Tmed10 Srp72 Csnk2a1 Dhrsx Myh7 Coro2a Gnai2 Tufm Got1 Mat1a Ppib Cnot6 Myh13 Atp2c1 Metap2 Copb2 Derl1 Thumpd1 Gnal Myh11 Got2
Tmed1 Tmed5 Rdh12 Gna11 Rps26 Pudp Tmf1 Gnaq Myh8 Stk38 Rad23a Myh15 Vbp1 Tmed7 Lias Csnk2a2 Sgpp1 Vps45 Nmt1 Nxf3 Sec61g Slc43a3 Rpl3l Orc2 Myh10
Ddost Pgk1 Cth Coro1a Myh1 Atp2c2 Arfgef1 Clpx Tomm40l Ube2i Tcea3 Tma7 Rps28 Mat2a Leo1 Pgm3 Pold1 Nxf1 Myh9 Tnpo2 Zcchc13 Hmgcs2 Gna14 Taf12 Rad23b
Sec24d Myh3 Exoc3l4 Samm50 Arfgef2 Otud6a Eif4a1 Mrps9 Alad Rpl3 Asns Gtf2f2 Tcea2 Sec23a Sqle Kdsr Lss Heatr5b Smarca1 Tpt1 Gapdhrt2 Scfd1 Gna13 Gnao1 Pklr
Xrn1 Sptlc1 Ppic Rpl4 Stk38l Arcn1 Ermp1 Gapdhs Sgpp2 Hmgcs1 Myh14 Eef1a2 Prc1 Uba2 Cnot6l Naca Myh4 Pgk2 Stxbp2 Rpl19 Myh6 Otud6b Eftud2 Atp6v0c Coro1c
Myh2 Msh6 Por Sil1 Atp6v1d Sec24c Myh7b Stxbp3 Ung Tomm40 Xrn2 Nmt2 Tnpo1 Smarca5 Exoc3 Gna15 Copb1 Stxbp1 Cnbp Sec23b Btf3l4 Rplp2-ps1 Gna12 Nxf7 Got1l1
Trappc10 Smc2 Pkm Rfc3 Patl2 Cpsf3 Zmpste24 Phgdh Srp68 Patl1 Coro6 Nup155 Tcea1

Study: GSE33497
